Gene set: BRD-K21680192_mitoxantrone_BT20_3_h_0.04_um
Species: Homo sapiens
Database: Harmonizome dataset LINCS L1000 CMAP Signatures of Differentially Expressed Genes for Small Molecules
Set type: small molecule perturbation
Association: gene-small molecule associations by differential expression of gene following small molecule perturbation
Measurement: gene expression by L1000 assay

Increased expression (48):
- 1060P11.3
- ABAT (4-aminobutyrate aminotransferase)
- APOA1 (apolipoprotein A1)
- BHLHE41 (basic helix-loop-helix family member e41)
- CCND2 (cyclin D2)
- CD36 (CD36 molecule (CD36 blood group))
- CELSR2 (cadherin EGF LAG seven-pass G-type receptor 2)
- CLIC5 (CLIC family member 5)
- CRYAB (crystallin alpha B)
- CSGALNACT1 (chondroitin sulfate N-acetylgalactosaminyltransferase 1)
- CXADR (CXADR cell adhesion molecule)
- CXCL8 (C-X-C motif chemokine ligand 8)
- DCN (decorin)
- DUSP3 (dual specificity phosphatase 3)
- EDEM1 (ER degradation enhancing alpha-mannosidase like protein 1)
- FEZ1 (fasciculation and elongation protein zeta 1)
- FHL1 (four and a half LIM domains 1)
- HBB (hemoglobin subunit beta)
- HOXC6 (homeobox C6)
- IGFBP2 (insulin like growth factor binding protein 2)
- IGHM (immunoglobulin heavy constant mu)
- IL6 (interleukin 6)
- ITM2C (integral membrane protein 2C)
- JCHAIN (joining chain of multimeric IgA and IgM)
- KRT81 (keratin 81)
- MAMLD1 (mastermind like domain containing 1)
- NT5E (5'-nucleotidase ecto)
- PDGFRA (platelet derived growth factor receptor alpha)
- POU2AF1 (POU class 2 homeobox associating factor 1)
- PPP1R3C (protein phosphatase 1 regulatory subunit 3C)
- RGS2 (regulator of G protein signaling 2)
- RRAGD (Ras related GTP binding D)
- RRM2 (ribonucleotide reductase regulatory subunit M2)
- S100A4 (S100 calcium binding protein A4)
- SATB2 (SATB homeobox 2)
- SCGB2A1 (secretoglobin family 2A member 1)
- SCGB2A2 (secretoglobin family 2A member 2)
- SERINC5 (serine incorporator 5)
- SERPINA1 (serpin family A member 1)
- SERPINE2 (serpin family E member 2)
- SLC1A1 (solute carrier family 1 member 1)
- SLC35D1 (solute carrier family 35 member D1)
- SYT1 (synaptotagmin 1)
- TCN1 (transcobalamin 1)
- TNC (tenascin C)
- TPD52L1 (TPD52 like 1)
- VAV3 (vav guanine nucleotide exchange factor 3)
- WDTC1 (WD and tetratricopeptide repeats 1)

Decreased expression (48):
- ACP5 (acid phosphatase 5, tartrate resistant)
- ADO (2-aminoethanethiol dioxygenase)
- AK4 (adenylate kinase 4)
- ALDH7A1 (aldehyde dehydrogenase 7 family member A1)
- AQP1 (aquaporin 1 (Colton blood group))
- ATF3 (activating transcription factor 3)
- AZGP1 (alpha-2-glycoprotein 1, zinc-binding)
- BEX4 (brain expressed X-linked 4)
- CEP15 (centrosomal protein 15)
- CPVL (carboxypeptidase vitellogenic like)
- CXCL13 (C-X-C motif chemokine ligand 13)
- CXCL14 (C-X-C motif chemokine ligand 14)
- CXCL2 (C-X-C motif chemokine ligand 2)
- CYP2B7P (cytochrome P450 family 2 subfamily B member 7, pseudogene)
- DACH1 (dachshund family transcription factor 1)
- EIF5A (eukaryotic translation initiation factor 5A)
- EPS8 (EGFR pathway substrate 8, signaling adaptor)
- FIS1 (fission, mitochondrial 1)
- FOLR1 (folate receptor alpha)
- GPRC5B (G protein-coupled receptor class C group 5 member B)
- H2BC4 (H2B clustered histone 4)
- HCAR3 (hydroxycarboxylic acid receptor 3)
- IFI27 (interferon alpha inducible protein 27)
- IFITM1 (interferon induced transmembrane protein 1)
- KLF7 (KLF transcription factor 7)
- KRT17 (keratin 17)
- LAMP2 (lysosome associated membrane protein 2)
- LMO3 (LIM domain only 3)
- MET (MET proto-oncogene, receptor tyrosine kinase)
- MTUS1 (microtubule associated scaffold protein 1)
- NIBAN1 (niban apoptosis regulator 1)
- PAN2 (poly(A) specific ribonuclease subunit PAN2)
- RBP1 (retinol binding protein 1)
- RNF167 (ring finger protein 167)
- RUFY3 (RUN and FYVE domain containing 3)
- S100A2 (S100 calcium binding protein A2)
- S100A7 (S100 calcium binding protein A7)
- SAT1 (spermidine/spermine N1-acetyltransferase 1)
- SHB (SH2 domain containing adaptor protein B)
- SLC25A14 (solute carrier family 25 member 14)
- TACSTD2 (tumor associated calcium signal transducer 2)
- TAGLN2 (transgelin 2)
- TARP (TCR gamma alternate reading frame protein)
- TCEAL9 (transcription elongation factor A like 9)
- TFAP2B (transcription factor AP-2 beta)
- TKT (transketolase)
- YWHAE (tyrosine 3-monooxygenase/tryptophan 5-monooxygenase activation protein epsilon)
- ZNF721 (zinc finger protein 721)
